# Aqp5-Expressing Serve Distal Stomach GSE133036 1

Organism: Homo sapiens
Source: Enrichr library RNAseq Automatic GEO Signatures Human
Set type: genes differentially expressed between conditions of a GEO RNA-seq study

Up-regulated or higher (250):
CD244, RPL9, ANKRD16, SOX6, RASGRP2, SLAMF7, RIPOR2, KCNK3, ABCB1, ZBED5, ARHGEF25, ACSL6, CYFIP2, CACNB2, OGDHL, ANKRD36BP2, CD52, DSEL, HNRNPA1L2, ITGB7, SUSD3, ADRB1, BIN2, HIC1, ETNK2,
CXCR4, CADPS, KRTAP5-11, PTPRC, MYO1G, TSPAN2, PNMA8A, STAT4, ALPK2, NLGN1, CBR3, ST18, NOL4, TSPYL2, CCR2, CACNA1A, MAP2K6, LIMD2, PDZK1, SP4, CD200, PSIP1, AL078584.1, S100B, ZNF331,
KIZ, KCNH7, FRZB, PRR36, EVL, PPM1E, JAK3, ECRG4, ITGA1, EAF2, ABLIM2, CLDND1, JPH3, ABTB3, HCST, RGS4, TRGV8, PTPN22, PTP4A3, BCL2, ALG10, SLC6A17, TMEM169, TOX, ATP8B2,
UNC80, CD101, RASGRP1, KIF5C, IDS, GLIS2, SIAE, ICAM2, ZNF75A, RPS9P1, RORA, SLC16A6, VGF, CARD16, SEPTIN6, WDR74, IPCEF1, HAL, PBXIP1, CLSTN2, CERKL, CD274, LRP4, CLEC2B, RPS6KA6,
WDR47, RHOH, SCUBE1, RUNX2, AMIGO2, PDE4B, ROBO1, PTPRT, ZEB1, SHF, INMT, IGLV2-14, LEKR1, PIM2, COL7A1, COXFA4L2, IFIT2, AJM1, MPP2, TM4SF4, ENO2, P2RY10, PRKG1, RAB36, MYT1,
ETV1, PCDH10, SLC2A3, BCL2L11, CCL4, CDK5R1, QPCT, GNG4, NRSN1, KCTD16, SAMD15, LAG3, SYNE1, HOPX, HLF, RGS14, CHST2, KCNH6, GBP4, RGS6, ACAP1, FAM135B, ITGA4, SPEG, GMFG,
NRIP3, MYLK4, KLF12, CD207, SEMA3D, TNFSF14, PPFIA2, CCDC69, LGI4, FYN, DZIP3, FMNL1, NUP210, CD37, KCNJ6, AKNA, MAPK4, SPN, TUBA1A, FGF2, ARMH4, ANXA6, C16orf54, IFIT1, SCN3A,
NELL2, CD226, OTOA, CBX7, RASAL3, ITGAL, GLDC, CRMP1, CELSR3, ZFR2, TNFRSF11B, RAB30, RUNX3, PALS2, FNDC11, ITPR1, PNMA2, ARHGAP9, HEPACAM2, MAPK8IP2, PPEF2, PRPH, NEURL1, RUNX1T1, COL4A6,
GRM3, GPR55, GBP5, NPY1R, DACT3, AVIL, BEND4, SEMA4D, BRSK1, RP11-167N24.3, FLNA, CCR5, RAMP2, ICAM3, ITGA8, EVC2, AMIGO3, DMPK, KCNB2, MYLK, KCNQ3, CDC42EP3, CD48, RAC2, ASB2,
HOXA4, LSP1, DPF3, XXBAC-BPG246D15.9, RASSF5, HSPA4L, CORO1A, ZDBF2, ADGRL3, ADORA1, F10, TUSC3, SERPINE2, UCN3, SLC16A12, TOX2, PCDH8, G6PC1, PTCH2, SNCAIP, CARMIL2, KRTAP21-4P, H2BC21, SPACA7, RPS29

Down-regulated or lower (250):
AADAC, ABCD3, ACADVL, ACSL3, ADAM15, ADAM9, ADGRG1, ADH1C, AGAP9, AGR2, AGRN, AIFM1, AKR1A1, AKR1B10, AL358113.1, ALDH3A1, ALDH6A1, ALG1, ANKRD30BL, ANO1, ANXA10, ANXA3, ANXA4, ATP13A2, ATP1B1,
ATP8B1, B4GALT1, BACE2, BLVRB, CADPS2, CAPNS1, CCND1, CD151, CD59, CDC42EP1, CDH1, CEMIP2, CHP1, CHPT1, CILK1, CKAP4, CKMT1B, CMAS, CMBL, COG3, COPG1, CPD, CREB3L1, CRK, CTNNA1,
CTSE, CUL7, CXCL17, CYB561, CYSTM1, DDAH1, DHCR24, DHRS3, DHX32, DNAJC22, ECT2, EDEM3, EFNB2, EIF3C, EIF4G1, ENC1, EPN3, EPS8, ERMP1, ERN2, ESRP2, ETFDH, F2RL1, FAM114A1, FBP1,
FBP2, FCGBP, FERMT1, FUT2, GALNT10, GALNT12, GALNT3, GALNT4, GALNT6, GALNT7, GARS1, GCNT1, GFPT1, GFUS, GIPC1, GMDS, GOLGB1, GOLM1, GPRC5A, GPRC5B, GPX2, GRHPR, GSPT1, GSS, GSTP1,
HACD2, HMGA2, HSD17B4, HSF4, HSPG2, IARS1, IGFBP2, IL1R2, IMPDH1, ITGA2, KCNE3, KCNN4, KDELR2, KDELR3, KRT18, KRT19, KRT8, LAD1, LCN2, LIMA1, LMO4, LPAR2, LRG1, LRRC59, LRRC66,
LSR, LYPD6, MAL2, MANSC1, MAP2K3, ME1, MEIS2, MET, MIA3, MID1IP1, MMP15, MPZL2, MRE11, MRPS16, MTRF1L, MUCL3, MYO1C, MYO5C, MYOF, NACC1, NANS, NHERF2, NIBAN2, NOMO2, NONOP2,
NQO1, P4HB, PDCD6IP, PDIA3, PDIA4, PDXDC1, PDZD8, PERP, PGRMC1, PKNOX2, PLEC, PLPP2, PNKD, PPDPF, PPP1R11, PPP2CB, PRDX1, PROM2, PRRC1, PRSS8, PUDP, PYCR1, PYGB, QSOX1, RAB1A,
RAB1B, RAB3D, RAPH1, RASAL1, RBM47, RETSAT, RNASE4, RP11-529K1.3, RP11-544M22.13, RPL9P8, RPS2P5, RRBP1, SACK1H, SBDS, SDC4, SEMA3B, SERINC2, SERPINB1, SH3BGRL2, SH3YL1, SLC16A1, SLC1A5, SLC2A10, SLC35A2, SLC35D1,
SLC39A14, SLC39A7, SLC41A2, SLC44A2, SLC44A4, SLC60A1, SLC6A14, SLC7A8, SLC9A2, SLC9A4, SLC9D1, SMIM14, SMPDL3A, SPTLC2, SRXN1, STARD10, STEAP3, SYPL1, SYTL1, TCEA3, TCEAL9, TESC, TFF1, TFF2, TIMM23,
TM4SF1, TM9SF3, TMBIM1, TMEM144, TMEM263, TMEM63B, TNFSF13, TP53I3, TSPAN1, TSPAN13, TSPAN3, TSPAN8, TSPO, TST, TTC39A, TTC9, TXNRD1, UBA1, VANGL1, VDAC1, VSIG1, YES1, ZG16B, ZNG1A, ZNRF1

Study: GSE133036
